Organism: Homo sapiens
Source: Harmonizome dataset LINCS L1000 CMAP CRISPR Knockout Consensus Signatures
Set type: gene perturbation
Association: gene-gene associations by differential expression of gene A following perturbation of gene B
Measurement: gene expression by L1000 assay

Increased expression (250):
S100A7, FABP7, PROM1, TUBB2A, STEAP1, SNAP25, PTHLH, KCTD12, KRT15, ALDH1A1, KRT5, CRYAB, EMX2, DEFB1, RCBTB2, MEF2C, CSTA, ADGRG6, RNH1, TSPYL5, PRR7, KRT14, KRT23, LPAR6, PELI1,
RARRES1, TFPI2, DES, CALML5, PDZK1IP1, MCAM, C3, MYO1C, PRAME, LY6D, CXCL1, MYBPC1, SERPINB2, YBX3, MMP7, RRAD, MTUS1, KDSR, E2F2, ACTG2, HSPB1, CLCA4, KCNJ16, SRPX, EEF1A2,
ADM, IFI16, TNFSF10, WFDC2, PALMD, SERPINB3, SVIL, GABRP, ELK3, MARCKS, AQP3, BIN1, CD200, TNFAIP3, NIBAN1, BAMBI, CEBPA, PSAP, PKP1, SPRR3, DNTT, TGFA, FHL1, CASP10, TPM2,
FXYD2, ATP6V1D, MYBL2, DEPP1, INA, CALML3, ACTA2, TUFT1, MX1, AK4, CLCA2, BHLHE41, OXA1L, TYRP1, CYP26B1, CAV1, UCHL1, FMO1, PLIN3, SIRPA, FHOD3, FRMD4B, CXADR, DHRS9, TMEM51,
AQP1, AKAP12, RCAN1, PTP4A3, EIF5A, PPP1R1A, CSRP2, PTK2, RIPK4, SERPINB5, ASRGL1, PIP, EOGT, F2RL1, KLF2, LMO2, FBXW7, COL15A1, KRT13, PPP2R3A, ITIH5, H2AC6, CRIP1, SPINT2, NFIB,
ALDH1A2, XIC, SLC25A6, NFKBIE, NRN1, RB1, CD74, APOD, CRYBG1, SPRR1B, H1-2, LGALS9, STMN2, DHDDS, CARMIL1, BEX4, ABCG2, SWAP70, KLK7, MGP, CDH1, LGALS1, IRF6, EIF3E, NDN,
NSDHL, PDLIM3, MELK, SH3TC1, OCRL, FCGRT, FGFR1, ACVR2A, GLDC, MED6, SOX10, SCGB2A1, TRIM38, JAG2, ENAH, SLC3A1, ITGA6, IFIH1, MAL, ISG20, ALDH1A3, AKR1B10, PPP1R15A, TP63, ADAMTS1,
RGS20, SMARCD2, DAPK1, IL1R2, KRT6A, MICB, CAV2, RELN, CLDN8, CXCL2, GPC3, ACKR4, CHEK2, IL6R, GAS1, LAMP3, KLF6, JAK1, RHCG, IER3, ELF3, CCL20, PRKACB, ADAMTS5, HSPA6,
PABPC3, AHSA1, TMEM40, IFI27, AFP, GPX3, TGFBR3, CAPN3, SLC15A2, OAT, QPCT, RGS5, TMBIM1, KHDRBS3, TBC1D4, FABP3, TMED9, EHF, MPZL2, PI3, SYNE3, TSPO, SSPN, YWHAH, LDB3,
HDAC9, TUBA1A, FAR2, GALNT14, KLK10, CRCT1, XPO7, GLTP, JAG1, FGFBP1, HBS1L, MMRN1, CYBA, AHNAK, PRUNE2, WWTR1, PLN, GSDME, THBS2, POSTN, CHRDL1, TRIM29, S100A8, CDHR1, HLA-B

Decreased expression (248):
AGR2, PRDX2, TNS3, PDGFC, FIS1, CLC, IL7R, CHI3L1, CYFIP2, CLU, SNAI2, CD320, AUTS2, SAMSN1, GNAS, TPSAB1, CCDC92, MT1M, RPA3, CPA3, TARP, MLPH, IKZF1, HSD17B6, PTCH1,
PDZD2, CST7, STC2, FOXF1, ANXA3, IL2RB, ACOT13, TIMP1, ABCC3, CADM1, DNAJC12, COX17, SERPINA1, FEZ1, BASP1, TFF3, DYNLL1, SLCO4A1, NEBL, CXCL13, C1QB, ADI1, QKI, AKR7A2, PTPRN2,
CLIC5, ADSL, COX7B, CPS1, XYLT1, ELOB, LEF1, MMP9, PDGFRA, CYBRD1, MT1E, SIRT3, TENT4A, COL11A1, SPOCK2, ADIRF, FPR1, S100P, CDH11, DEFA4, TBL1X, ABAT, ARPP19, FOXO4, ATP8A1,
IGFBP2, ID1, RNASE1, CPB1, GPR171, AKR7A3, P4HTM, ITK, CEACAM8, TGFBI, RC3H2, STK26, CYP4F3, SLIT2, TBX2, ATP5ME, PCSK6, ALOX5AP, HINT1, SMARCC2, ASNS, RPS4Y1, KCNE4, MS4A3, GREM1,
C1QA, HEPH, F13A1, TBC1D2B, UGT2B15, UQCR11, PLAT, SCG5, BID, SLCO2B1, TIMP3, MRPS2, CD163, HPCAL1, FASTKD3, MT1F, HMG20B, NR2F1, MAGEA3, GZMA, VCAM1, ATP9A, CCL4, MAMLD1, CDO1,
TMEM106C, RGS1, CDK6, GUSBP3, SDC3, ZNF12, SMYD2, SLC39A14, TBC1D9B, SETD6, MARCKSL1, PAXIP1, RAB31, PILRB, TADA3, PHACTR2, TOX3, DNMT1, DNAJA3, SLCO1B3, PCDH17, RHOBTB3, ID2, SEC16A, ALDH3A2,
LRP8, GZMB, BATF, RAB20, DLX5, LSS, MAP7, HDC, SYBU, EXT1, GALNT10, SLC19A2, CYP2C8, UXT, MPC2, PFDN4, NOTCH2, STAT4, RETREG2, FBN2, PYCR1, S100A12, WT1, AGTR1, PCOLCE,
PJA1, HCFC1R1, CD55, DACT1, DLX2, ADARB1, SFTPB, GBA1LP, TMEM158, KRT18, CUL1, SFTPD, TENT5A, RPS6KA2, CNTNAP2, PIEZO2, ZDHHC11, BACE1, SLC7A8, ITGBL1, PDE2A, C4BPA, HLA-DQA1, PCP4, SLBP,
MEPCE, GOLGA8A, SMAD6, COXFA4, FOXA2, CXCL10, MICAL2, ETFA, BBS1, GZMK, LYST, MS4A4A, BCAT2, NOTCH2NLA, MYO5C, DAP, PRKCZ, ATP5MF, CREBZF, ACD, IFI30, FCN3, EIF2AK2, IQGAP2, POP7,
CCR7, ENPP4, NFATC3, TOX, LRP5, SNRPG, SPANXD, EFNB2, ZCCHC14, SLC1A3, TSPAN13, HDAC1, GSE1, ZNF589, EIF1AY, SURF1, PRF1, MAEA, AOC1, CHN1, CAD, CEACAM6, ASXL2

Gene set: TRPC5
transient receptor potential cation channel, subfamily C, member 5. This gene belongs to the transient receptor family. It encodes one of the seven mammalian TRPC (transient receptor potential channel) proteins. The encoded protein is a multi-pass membrane protein and is thought to form a receptor-activated non-selective calcium permeant cation channel. The protein is active alone or as a heteromultimeric assembly with TRPC1, TRPC3, and TRPC4. It also interacts with multiple proteins including calmodulin, CABP1, enkurin, Na(+)-H+ exchange regulatory factor (NHERF ), interferon-induced GTP-binding protein (MX1), ring finger protein 24 (RNF24), and SEC14 domain and spectrin repeat-containing protein 1 (SESTD1). [provided by RefSeq, May 2010] (NCBI Entrez Gene Database, 7224)
Link: https://ncbi.nlm.nih.gov/gene/7224
